# LJP007 HA1E 24H-PHA-767491-10

Organism: Homo sapiens
Source: Enrichr library LINCS L1000 Chem Pert
Set type: genes differentially expressed after treatment with a drug or compound
Resource: https://clue.io/

Up-regulated or higher (119):
PLPP1 OSBPL8 ADH1B ETV1 VWA5A WWP1 REL TENT5A MAGEA3 CKB EPCAM HSPB8 CREB1 SELENBP1 GATAD1 CFD IL6R CPD MXI1 DMBT1 CHRDL1 ARHGAP32 FRY EGR1 TGFBR3
COL4A6 CREM ASNS MAOA AKR1C3 FHL1 TSPAN1 NEBL CXCL9 CES1 H4C8 MAGEB2 COPS7A BACE2 MAPKAPK3 TSPAN13 SF1 MSRB2 CLU RADX AKR1C2 TMEM158 SPRED2 LXN IL7R
CSTA THBD KRT19 GCLC DMTF1 IL6 TPD52 LTBP1 ASPN RABGAP1L HIP1 EGFL6 CCND2 EEF1A2 SIK1 AOC3 APLP2 ZNF331 LOC100170939 ANOS1 FOLR1 ERBB4 WARS1 OLFM1 ZBTB35
BTG2 TMEM50B XAF1 RHOBTB3 DICER1 ABCA1 ENPEP POSTN PDK4 SVIL BANK1 IDS TTC3 ALDH5A1 METRN STC1 HMGN5 AQP1 RSAD2 CXCL10 COG5 PTER CXADR ADGRF5 BAG2
KRT13 SERPINA1 PDLIM3 DDX17 CXCL13 LPXN MAP7 FOSB CADM1 NR4A1 NTS KRT8 LAMP3 TYROBP AKR1C1 COL4A5 FGFR3 ATP2B1 NR4A2

Down-regulated or lower (91):
GSTP1, FSTL1, CDC42EP3, MSMO1, PFKP, RNASE1, BASP1, IGFBP4, MRPS16, FGB, SMS, FSCN1, TFAP2C, S100A6, CD164, MARCKS, FXYD5, KRT6B, ANXA3, CCNA2, PTBP1, KLK6, HOXB7, OXA1L, FHL2,
PARP2, KLK5, ZFP36L1, SCD, CD24, NUP62, PCLAF, SNRPB2, HOXA10, TOP2A, XBP1, TYMS, LDLR, UBE2C, TIMM9, BNIP3, TFAP2B, ACTB, PI3, PCNA, S100A7, CXCL12, CIT, BIN1, LY6D,
NRN1, DDX3Y, GPATCH8, S100A8, SLC16A3, HMGCS1, KRT14, PSMG1, FGG, SERBP1, HSPA8, FOSL1, ABCC3, CDC25B, TUBA4A, LTF, TUBB3, CDC20, TP53, RNPS1, NFKBIA, RFTN1, CALML5, SFRP1, EIF3F,
TNFRSF10B, CCNB2, NMI, CLTA, GLS, TM9SF3, MDK, MGP, PLPP3, TXLNA, TPM1, PROM1, KLK11, GABRP, COL4A2, VAPA
